GSE156115_2_v_1_igf2_mouse
Mus musculus (genes given as human orthologs), Harmonizome dataset RummaGEO Gene Perturbation Signatures

rnaseq wild type lin cells vs rnaseq igf2bp3 ko cd11b cd11b+ cells (RummaGEO, )

Study: GSE156115
Link: https://rummageo.com/term-search?q=GSE156115
Set type: gene perturbation
Association: gene-gene perturbation associations by differential expression of genes across RNA-seq samples from NCBI GEO
Measurement: gene expression by RNA-seq

Decreased expression (1114):
AASDH ABCA4 ABCC1 ABHD6 ABI2 ABL2 ABLIM1 ACSF2 ACSL3 ADAMTSL5 ADAT1 ADGRA3 ADGRG1 ADGRL2 ADNP ADNP2 ADO ADPRHL1 AEBP1 AFAP1L1 AFF3 AGBL3 AGO1 AGO2 AHCTF1
AHCYL1 AHDC1 AIG1 AK1 AK3 AK5 AKAP11 AKAP6 AKIRIN2 AKR1E2 AKT3 ALDH1L2 ALDOB ALG10 ALKBH8 ALMS1 ALPK2 ALS2CL AMER1 AMOT ANGPT1 ANKRD10 ANKRD13B ANKRD17 ANKRD34C
ANKRD40CL AP1S3 AP3B2 APOBEC3H ARFGEF3 ARFIP1 ARHGAP12 ARHGAP21 ARHGAP29 ARHGAP32 ARHGAP42 ARHGAP44 ARHGAP5 ARIH1 ARL3 ARL5A ARL6IP5 ARMC2 ARMC9 ARMCX2 ARMCX6 ARPP21 ARVCF ASAP2 ASCC1
ASCL4 ASF1A ASS1 ATG16L2 ATG2B ATG9B ATM ATP13A3 ATP2B4 ATP5MC2 ATP6V0A4 ATP6V0E2 ATP8B2 AVPI1 AWAT2 B3GAT1 B3GNT3 B3GNT5 B3GNT7 B9D1 BACH2 BAG2 BAHCC1 BANP BARHL2
BASP1 BBS1 BBS12 BBX BCL11A BCL2 BCL7A BCL9 BCL9L BCR BDH1 BICD1 BIN1 BLM BLTP3A BMERB1 BMP1 BMPR2 BRCA2 BRI3BP BST2 BTBD3 C11orf65 C12orf60 C16orf86
C1orf116 C1orf21 C1orf226 C21orf91 C22orf23 C6orf141 C7orf57 C9orf40 CACNA2D4 CADM4 CALCRL CALML4 CAMK2D CAMKK2 CAMKV CAPN5 CAPRIN2 CASKIN2 CASTOR2 CATSPERZ CBFA2T2 CBLB CBX2 CBX3 CBX6
CCDC107 CCDC117 CCDC120 CCDC188 CCDC191 CCDC24 CCDC28A CCDC50 CCKAR CCN1 CCN2 CCN3 CCND1 CCND2 CCNJL CCR2 CCR7 CCSER1 CCT4 CD27 CD276 CD28 CD34 CD72 CD96
CDC27 CDH17 CDH2 CDH24 CDK14 CDK18 CDKN1A CELA1 CELSR2 CEMIP CENPV CEP170B CEP41 CEP97 CERS4 CFAP418 CH25H CHAD CHD3 CHD6 CHL1 CHN1 CHST7 CIP2A CKB
CLASP2 CLEC4D CLIC4 CLIP2 CLMB CLNK CMBL CMTM4 CMYA5 CNKSR3 CNN3 CNOT1 CNOT6L CNP COL16A1 COL1A2 COPS2 CORO2A COX6A2 COX7A2L COXFA4L2 CPA3 CPE CPNE8 CPSF6
CRACDL CRB2 CRB3 CRIM1 CSAD CSGALNACT1 CSNK1A1 CSNK1G3 CTH CTNNAL1 CTNNBIP1 CTSW CUX1 CXCL12 CXXC5 CYP1B1 CYREN CYSLTR2 DAB2IP DACH2 DAG1 DALRD3 DBP DCAF1 DCAF12
DCAF4 DCAF8 DCN DCP2 DDAH2 DDX6 DENND2C DEPP1 DESI2 DEXI DGKE DIPK2A DLG4 DMPK DMWD DNAJC18 DNAJC28 DNAJC6 DNAL1 DNM1L DNMT3A DNTT DPM1 DRC7 DSE
DSEL DUSP2 DUSP4 DYNC2H1 DYNLL2 DYRK2 DYRK3 DZIP1 DZIP3 E2F5 ECHDC1 ECPAS EDA EEF1B2 EEF1G EFEMP1 EFNA2 EFNA4 EGLN1 EID2 EIF2A EIF3E EIF4B EIF4EBP3 EIF5A2
ELK3 ELL2 ELOVL6 EMID1 EML4 ENAM ENG ENHO ENO2 ENPP1 EOGT EPB41L2 EPB41L4B EPHB3 EPHB6 EPRS1 ESR2 ETAA1 ETFBKMT ETNK1 ETNPPL ETV1 ETV4 EXOC3L1 EYA2
EYA3 F8 FABP5 FADS1 FADS2 FADS3 FAM169A FAM171A1 FAM171A2 FAM174B FAM185A FAM234B FAM237A FBF1 FBXO21 FBXO3 FBXO44 FBXO7 FEM1B FGD1 FGF3 FGF5 FGF7 FGGY FJX1
FLNB FOXO1 FOXO3 FRMD6 FTH1 FYN FYTTD1 FZD1 FZD2 FZD9 GABARAPL1 GABBR1 GALNT3 GALR3 GARRE1 GATA2 GATAD2B GCNT1 GCSAM GDAP1L1 GFI1B GFM2 GFRA1 GGACT GGN
GGT7 GHITM GIPC3 GJA1 GLB1 GLIS2 GLS GMNN GOLM1 GOLM2 GPBP1 GPM6B GPR158 GPR171 GPR174 GPR183 GPR25 GPR34 GPR87 GPRASP3 GPRC5B GPSM1 GPT2 GRAMD1C GRAMD4
GRB10 GREM1 GRIN1 GSG1 GTF2H3 H2AC1 HACD3 HAPLN4 HARBI1 HAUS6 HAVCR2 HDAC7 HDHD5 HELZ HESX1 HIVEP2 HLA-DOB HMCN2 HMG20A HMGA2 HMGCR HMGCS1 HMGN1 HMGN3 HNRNPA3
HOOK1 HOOK2 HOXB6 HOXB7 HOXC6 HSH2D HTR1B HUWE1 ICAM5 ICE2 IFT122 IFT25 IFT56 IFT81 IGSF8 IL10 IL20RA IL27RA IL6 IL7R IMMP2L ING4 INHBA INTS6 IP6K1
IPO11 IPO7 IQCB1 IQCE IQCF5 IQGAP2 IQSEC2 IRAG1 IRAK1BP1 IRF2BPL IRF6 IRF8 ISM1 ITGA10 ITGA3 ITGA6 ITGAD ITPKA ITPR3 JAKMIP1 JMJD4 KANK2 KATNAL1 KBTBD11 KCNA3
KCNC3 KCNG1 KCNH2 KCNMB4 KCTD1 KDM1A KDM5B KHDRBS2 KHDRBS3 KIAA1549 KIAA1671 KIF1C KIF3A KIF3C KIF5A KIF7 KLC3 KLF10 KLHL13 KLHL26 KLHL30 KLHL42 KMO KPNA3 KRT10
KTN1 L3MBTL3 LAMA2 LAMC1 LARGE1 LARP4 LBH LCA5 LCK LDLRAD4 LGMN LINGO3 LOX LPP LPXN LRATD2 LRBA LRFN4 LRP12 LRP8 LRRC1 LRRC42 LRRC66 LRRC75A LRRC8C
LSS LTBP3 LTBP4 LUZP1 LYSMD1 LZTS1 LZTS2 MACROD1 MAGED1 MAGI2 MAN1A1 MAP2 MAP3K13 MAPK11 MARCHF9 MARF1 MAST4 MASTL MATCAP1 MATR3 MAVS MBTD1 MC5R MCF2 MCOLN2
MCOLN3 MCTP2 MDFI MDN1 MECOM MEI4 MESP2 METTL4 MEX3A MFAP5 MFGE8 MFSD2A MGST3 MIB2 MIER2 MIGA1 MIMS1 MIPOL1 MISP3 MKRN3 MLLT3 MLLT6 MMGT1 MMP11 MMP13
MMUT MN1 MORF4L1 MORN4 MRC2 MRE11 MRPL23 MRPS31 MSH2 MSH6 MSI2 MSRB3 MTDH MTERF2 MTHFR MTMR14 MTNR1B MTSS1 MUC5B MYBPH MYCT1 MYL10 MYL4 MYO10 MYO1A
MYOG N4BP2 N4BP3 NAA15 NAA30 NAA50 NAALADL1 NAF1 NAP1L1 NAP1L3 NAV1 NCAPG2 NCKAP5L NCS1 NES NFATC2 NGF NHSL3 NINL NIPA1 NIPSNAP1 NLRC3 NLRP3 NMT2 NOG
NOL3 NOL4 NOS1AP NPAS2 NPAT NPHS1 NPM1 NRARP NRGN NRIP1 NRP1 NRTN NUMA1 NUTF2 NVL NXNL1 NXPE3 NXPH4 NYNRIN OAZ2 OCIAD2 OPN3 OR52D1 OSBPL10 OSMR
OXCT1 P2RX3 P2RX4 PACC1 PAFAH1B3 PAIP2 PAIP2B PAK1IP1 PALD1 PALS2 PAM16 PANK1 PAQR8 PARD6B PARD6G PARP1 PATL2 PAWR PCBP4 PCDHGB1 PCDHGC4 PCGF2 PCGF3 PCGF6 PCNX4
PCSK9 PDE1C PDE4B PDE7A PDHA1 PDLIM1 PEAK1 PEAR1 PERP PEX13 PFKM PGM2L1 PGPEP1 PGR PHF1 PHF10 PHF13 PHF6 PHGDH PHLDA3 PHLDB1 PHTF2 PI4K2A PI4K2B PIANP
PIERCE1 PIP5K1A PITPNM2 PKD2 PKDCC PKIG PKN2 PKP2 PKP4 PLA2G6 PLCB4 PLCG1 PLEKHA5 PLK5 PLOD2 PLS3 PLSCR4 PLXNA1 PLXNB2 PNKD PNMA8B POLR3K POMGNT2 POU2F1 PPARGC1B
PPIC PPM1B PPP1R13B PPP2R3A PPP3CC PRDX1 PRELP PRKCE PRKCH PROKR1 PRORP PROSER3 PRPS2 PRR29 PRR36 PRR5 PRRC2B PRRC2C PRRG4 PTCH1 PTDSS2 PTGDS PTGER3 PTGES3L PTK7
PTPN3 PTPN4 PTPRK PURG PUS10 PUS7 PYCR1 QSER1 RAB11FIP3 RAB17 RAB34 RAB38 RABEP1 RAD50 RAD54L2 RAG1 RAI14 RALGAPA2 RALGDS RAMP2 RANBP2 RASA4 RASAL1 RASL12 RBM15
RBMS2 RBPMS RCN1 RCN2 RCOR2 RFLNA RFX3 RFX7 RGL1 RGS1 RHEBL1 RHOBTB1 RHOD RHOH RHOQ RHOT1 RIF1 RILPL1 RIPOR1 RNASE12 RND3 RNF122 RNF138 RNF141 RNF144A
RNF145 RNF150 RNF157 RNFT2 RNMT RO60 RPGRIP1 RPGRIP1L RPH3AL RPL10 RPL12 RPL14 RPL21 RPL22L1 RPL23 RPL24 RPL26 RPL34 RPL5 RPL7 RPL9 RPS13 RPS15A RPS19 RPS20
RPS27A RPS28 RPS3 RPS5 RPS8 RRAD RRAGB RRAS2 RTN4 RTN4R RTN4RL1 RTTN RUNDC3B S100PBP SACS SALL2 SAMD4A SARAF SBSPON SCAF11 SCIMP SCIN SCRT2 SCUBE3 SDC1
SEC22A SEC61A2 SELENOW SEMA4D SEMA6C SENP5 SEPTIN11 SEPTIN8 SERPINH1 SESN1 SESN3 SETD7 SFMBT2 SH3GLB1 SH3PXD2A SHB SHC4 SHF SHFL SHH SHISAL1 SIMC1 SINHCAF SIX6 SKIC3
SLA2 SLAIN1 SLAMF9 SLC12A7 SLC16A12 SLC19A2 SLC1A4 SLC22A23 SLC22A3 SLC25A23 SLC25A33 SLC25A51 SLC26A11 SLC27A1 SLC27A2 SLC2A10 SLC2A2 SLC35D3 SLC35F2 SLC39A10 SLC39A14 SLC39A5 SLC41A1 SLC44A5 SLC45A4
SLC46A3 SLC4A7 SLC5A3 SLC6A9 SLC7A3 SLC9A7 SLCO3A1 SLCO5A1 SLF1 SMAP2 SMCHD1 SMG6 SMIM10L2A SNAP47 SNX30 SOBP SOCS2 SOCS5 SOCS6 SORCS2 SOX4 SPAG4 SPATA46 SPATS2 SPEF2
SPINDOC SPNS2 SPO11 SPRED1 SPRED3 SPRY1 SPRY4 SPRYD7 SRPK1 SRRM2 SSBP2 SSH1 ST14 ST18 ST3GAL5 ST6GALNAC3 ST8SIA1 ST8SIA3 ST8SIA4 STC2 STEAP4 STN1 STUM STXBP1 STXBP4
SUGCT SUZ12 SV2A SYDE2 SYNPO SYT5 TAL1 TAMALIN TAPT1 TARDBP TBC1D10C TBC1D16 TBC1D4 TBXA2R TCF7L2 TDP2 TEAD3 TESK1 TESPA1 TEX9 TGFB3 TGIF1 TGIF2 THAP3 THBS2
TIA1 TIMM21 TIMP1 TMEFF2 TMEM120B TMEM156 TMEM176A TMEM176B TMEM217 TMEM221 TMEM231 TMEM245 TMEM33 TMEM41B TMEM64 TMEM67 TMEM70 TMEM9 TMTC1 TMTC2 TNC TNFRSF10B TNFSF11 TNFSF4 TNFSF9
TNIK TNKS2 TNNI2 TNPO2 TNRC18 TOGARAM1 TOM1L1 TOMM20 TOP2B TP53BP1 TP53I11 TPK1 TPM1 TPP2 TRAF4 TRIM25 TRIM38 TRIP10 TRIT1 TRMT10A TRPA1 TRUB1 TSC22D1 TSKU TSLIG2
TSPAN13 TSPAN3 TSPAN6 TTC16 TTC21B TTPA TUBB6 TULP3 TUT4 TWSG1 TYRO3 U2SURP UACA UBA3 UBA6 UBE2E3 UBE2G1 UBE2V2 UBR2 UBR4 UBTD2 UGCG UHMK1 UHRF2 UNC119B
USP19 USP24 USP27X USP28 USP40 USP6NL USP9X UST VANGL2 VASH1 VEGFB VEGFC VEGFD VLDLR VMAC VPS13A VWA7 WDR19 WDR35 WDR54 WDR59 WHRN WNT10A WNT9A WWC2
XKR4 XYLT2 YEATS2 YY1 YY2 ZAP70 ZC3H12B ZC3HAV1L ZCCHC18 ZDHHC14 ZDHHC15 ZDHHC23 ZDHHC8 ZEB1 ZER1 ZFHX3 ZFPM1 ZFPM2 ZFTA ZGLP1 ZKSCAN1 ZMAT3 ZMYM1 ZMYM4 ZMYND11
ZMYND8 ZNF106 ZNF248 ZNF3 ZNF326 ZNF496 ZNF606 ZNF639 ZNF664 ZNF704 ZNF800 ZNF821 ZNRF3 ZRANB2
